Gene list: GSE151090 2 V 4 VERTEPORFIN HUMAN
Species: Homo sapiens
Database: Enrichr library RummaGEO DrugPerturbations 2025
Study: GSE151090
Set type: genes differentially expressed after treatment with a drug or compound
Resource: https://rummageo.com/

Up-regulated or higher (887):
AACS AAMP AARSD1 ABCF3 ABHD5 ACSF3 ADCK2 ADM2 ADPRS AFG3L2 AHCYL1 AHSA1 AIFM2 AIMP2 AKAP17A AKIRIN2 AKNA AKR1A1 AKR1B10 AKT1S1 AKTIP ALG2 ALKBH3 AMH AMPD2
ANKRD11 ANKS3 ANP32B AP2A2 AP3D1 AP3S2 AP5Z1 APBA3 APBB3 APOL2 ARF4 ARFGAP1 ARFGAP3 ARFIP2 ARFRP1 ARHGAP1 ARHGAP10 ARHGEF1 ARHGEF10 ARHGEF10L ARHGEF2 ARHGEF5 ARID5A ARIH2 ARL16
ARL2BP ARL8A ARMCX3 ARMCX6 ARNT2 ARSG ARVCF ASNS ASPHD2 ASPSCR1 ATAD3B ATF4 ATG101 ATG13 ATG2A ATG4B ATN1 ATOSB ATP4B ATXN2L AUH AXIN1 AZIN2 B4GALT2 BAG3
BAK1 BCAS2 BET1 BET1L BHLHA15 BLOC1S2 BNIP1 BOD1 BRD2 BRF2 BSDC1 BUD31 C12orf57 C15orf61 C19orf12 C1orf122 C1orf198 C1orf50 C1orf52 C22orf23 CACFD1 CALY CAMTA2 CARD16 CCDC12
CCDC142 CCDC154 CCDC174 CCDC59 CCNB1IP1 CCNK CCNL1 CCNL2 CCNO CCNQ CCSER2 CDC37L1 CDC42EP1 CDC42EP2 CDH15 CDK10 CDK2AP2 CDPF1 CDR2 CDX1 CEACAM5 CEBPB CEBPG CEP95 CERS4
CFAP300 CFAP410 CHCHD5 CHKB CHMP4B CHRD CHST7 CIAO2B CIAO3 CIRBP CLDN15 CLINT1 CLIP1 CLK3 CLPP CNPPD1 COG1 COPB2 COPE COQ4 COX19 COX5B COX6A1 COX7A1 CRLS1
CRTC3 CSDC2 CSNK2A2 CSNK2B CTDP1 CTNNA1 CUL3 CUZD1 CXCR3 CYP11A1 CYP4A11 CYSRT1 CYSTM1 CYTH2 DAD1 DBN1 DCAF12 DCTN2 DDAH2 DDIT3 DDX1 DDX49 DDX50 DEDD2 DGKI
DHDDS DIABLO DIS3 DLG1 DMAP1 DNAAF9 DNAJA3 DNAJB2 DNAJB9 DNAJC2 DNPEP DOK1 DORIP1 DPM1 DUSP11 DUSP12 DUSP22 DUSP8 DVL2 DXO DYNLT1 DYRK4 E4F1 ECPAS EDC4
EDF1 EEF1AKMT4 EEF1AKMT4-ECE2 EEFSEC EEIG1 EIF1 EIF1B EIF2S2 EIF3G EIF3J EIF4EBP1 EIF6 ELAVL3 ELL ELOB ELP2 ENDOV EOLA2 EPRS1 EPS8L2 ERI3 EXOSC1 EXOSC5 FAAP100 FABP3
FAM120AOS FAM13B FAM156A FAM174B FAM193A FAM193B FAM220A FAM24B FAM50A FASTK FBH1 FBXL12 FBXL15 FBXL6 FBXO4 FBXO42 FERMT2 FGF13 FHIP1B FHIP2B FHL2 FIP1L1 FKBP2 FLII FLT3LG
FNTA FRAT2 GABARAPL1 GADD45A GADD45B GAK GAL3ST1 GALK2 GAR1 GARS1 GATA6 GATAD1 GCLC GCN1 GDF15 GET4 GFPT1 GFUS GGNBP2 GH1 GHITM GIGYF1 GIT1 GMPPA GMPPB
GNAS GNB3 GNE GNL3 GOLGA2 GOLGA8B GOLPH3 GOLPH3L GOLT1A GOPC GORASP2 GOSR2 GPANK1 GPCPD1 GPN2 GPS2 GPT2 GRB10 GSK3A GTF2B GTF2F1 GTF2IRD1 GTPBP1 GTPBP2 H1-0
H1-2 H1-4 H2BC12 H2BC12L HAX1 HDDC3 HEPACAM HERPUD1 HGS HIKESHI HINFP HIP1R HIRA HMOX1 HNRNPA0 HSF1 HSPA1A HSPA9 IARS1 IDH2 IER3 IFRD1 IFT20 IL5 ILKAP
INAFM1 INO80B INPPL1 IQSEC1 IRF1 IRF7 ISY1-RAB43 ITFG2 JAK1 JMJD4 JMJD7 JOSD2 JTB JUND KAT5 KATNB1 KCNG1 KCNH8 KCTD14 KCTD9 KDM4B KDM5C KEAP1 KIAA1671 KIAA1755
KIF16B KLF13 KLHDC2 KLHDC3 KLHL26 KRT10 LARP1B LARP6 LDLRAD4 LDLRAP1 LGALS3 LIAS LIN37 LMO1 LONP1 LRRC1 LRRC42 LRRC47 LRRC49 LRRC61 LRSAM1 LSM7 LUC7L LURAP1L LZTR1
LZTS3 MAEA MAF1 MAMDC4 MAP1LC3B MAP2K2 MAP3K6 MAP3K7 MAP3K8 MAPK7 MAPK8IP1 MAPKAPK2 MARCHF9 MARK4 MARS1 MAST2 MAU2 MAX MBD1 MBD4 MCEE MED10 MED15 MED19 MED26
MED8 MEF2D METAP2 METRNL METTL1 METTL22 MGRN1 MID1IP1 MIDN MIOX MKRN2 MLXIP MMUT MNT MOB2 MOB3C MOCOS MON1A MORC4 MORF4L1 MPHOSPH10 MPST MRPL10 MRPL33 MRPL37
MRPL49 MRPL54 MRPL55 MRPS18A MSTO1 MT1F MT1G MT1H MTCH1 MTHFD1L MTHFD2 MTMR14 MTRFR MUS81 MVB12A MVD MXD4 MYBBP1A MYC MYNN MYO9B MZT2A MZT2B NAA35 NAA60
NAGK NANOS2 NANS NAT9 NAXD NCK2 NCKAP5L NCKIPSD NDEL1 NDUFA1 NDUFA11 NDUFA13 NDUFAF2 NDUFAF3 NDUFB11 NDUFS4 NDUFS7 NEURL2 NFKB2 NFKBIB NFXL1 NGRN NKAPD1 NME6 NMI
NMT1 NOL7 NPAS2 NPIPB2 NPY4R2 NR1H2 NRBF2 NSUN5 NTMT1 NUB1 NUBP2 NUDT14 NUMBL NUPR1 NXT1 OARD1 OAZ1 OR52N1 OSBPL2 OSER1 OSGIN1 OST4 OTUD5 OVCA2 P2RX1
PAQR6 PARL PARP12 PARP6 PCBP1 PCGF1 PCIF1 PCK2 PDCD4 PDPK1 PDRG1 PDXDC1 PEF1 PELO PEX16 PGBD5 PGGHG PGM3 PHETA2 PHF1 PHF24 PHGDH PHLDA3 PHPT1 PICK1
PIDD1 PIH1D1 PIP4P1 PISD PITPNM1 PJA1 PLEKHF1 PLEKHM2 PLK3 PMEPA1 PMM1 PMM2 POLD4 POLDIP2 POLR1H POLR2I POLR3C POLR3D PPM1K PPOX PPP1R13L PPP1R15A PPP4C PRDM16 PRDX5
PREB PRELID3A PRKAB1 PRKAB2 PRKAG1 PRR14 PRSS53 PSMA5 PSMB1 PSMD8 PSMG1 PSMG2 PTGES2 PXDC1 PYCR1 PYCR2 PYCR3 QRICH1 R3HDM4 RAB11FIP5 RAB18 RAB1A RAB24 RAB2A RAB32
RAB33A RAB33B RAB39B RAB43 RAB6A RABAC1 RABEPK RABGGTB RALA RAPGEF1 RASSF1 RBCK1 RBM10 RBM34 RBM39 RBM42 RBPMS2 RCHY1 RELA RERGL REXO2 RFNG RGCC RHBDD3 RHOD
RHOQ RHOT2 RHPN1 RIMBP2 RMND5B RMP24 RNASEH1 RNASEH2A RND3 RNF10 RNF113A RNF181 RNF187 RNF25 RNF31 RNF41 RNF43 RNF5 RNMT ROBO3 ROMO1 RP9 RPAIN RPL36AL RPL41
RPP38 RRAS RRAS2 RSL24D1 RTEL1 RUSC2 RUSF1 RWDD2A RXRB SARM1 SARS1 SCAF1 SCFD1 SCO2 SCYL1 SDR39U1 SEC13 SEC16A SEC22B SEC23B SEC24A SEC24D SEC61B SEC61G SECISBP2
SELENOK SELENOM SELENOO SERF2 SERP1 SESN2 SETD4 SETD5 SF3A2 SF3B1 SF3B2 SF3B5 SFSWAP SGCA SH3BGRL SH3GL1 SH3GLB1 SH3TC1 SHMT2 SIAH2 SKIC8 SLC25A1 SLC25A28 SLC25A32 SLC25A33
SLC25A38 SLC38A1 SLC52A2 SLC5A2 SMAP1 SMCO4 SMG5 SMG9 SMIM26 SNAP47 SNX11 SNX24 SOS2 SOWAHC SPAG7 SPATA19 SPIRE1 SPSB1 SPSB2 SPSB3 SRMS SRP19 SRP68 SRP72 SRRM2
SRSF11 SRSF8 SRXN1 SSNA1 STRN4 STX5 SUPV3L1 SURF1 SURF6 SWI5 SYMPK SYNE1 SYNGAP1 SYT13 TACO1 TAF1D TALDO1 TASOR2 TATDN1 TAX1BP1 TBC1D10A TBC1D17 TBC1D20 TBC1D22A TBC1D23
TBC1D25 TBPL1 TCEAL9 TCF25 TEAD3 TECPR1 TELO2 TEN1 TESK1 TFB2M TFE3 TFG TGDS TGIF1 THAP7 TIMM17A TIMM17B TIMM23 TIMM23B TIMM44 TINF2 TJP1 TLCD1 TMEM11 TMEM198
TMEM208 TMEM216 TMEM217 TMEM222 TMEM243 TMEM258 TMF1 TMIE TNFAIP1 TNFAIP8L2-SCNM1 TNPO2 TOLLIP TOM1 TOM1L1 TOMM70 TP53RK TPD52L2 TPRA1 TRABD TRAF4 TRAPPC3 TRIB3 TRIM25 TRIM27 TRMT2A
TRPC4AP TSC22D3 TSG101 TSLP TSPYL2 TSSC4 TTC7A TTLL7 TUBGCP6 TUFT1 TULP3 TXNL1 TXNRD3 U2AF1 U2AF1L4 UAP1 UBA5 UBALD1 UBAP1 UBB UBC UBE2E1 UBE2E2 UBE2J1 UBE2Z
UBL5 UBXN1 UBXN11 UBXN4 UBXN6 UCKL1 UCP1 UFM1 ULK1 UQCC4 UQCR11 USP11 USP19 USP36 VCPKMT VDR VPS28 VPS37A VPS37C VPS72 VPS9D1 VSIG2 VTA1 WARS1 WASL
WDR13 WDR25 WDR45 WDR45B WDR73 WDR81 WHR1 WIPI1 WIPI2 WIZ WTAP XBP1 XPO6 XPOT YAE1 YARS1 YBEY YIF1A YJU2 YJU2B YKT6 YRDC ZAR1L ZBTB17 ZBTB7B
ZC3H3 ZCCHC17 ZCCHC7 ZFAND2A ZFAND2B ZFAND3 ZFPL1 ZFPM1 ZNF16 ZNF263 ZNF275 ZNF276 ZNF324 ZNF384 ZNF385A ZNF398 ZNF410 ZNF444 ZNF496 ZNF500 ZNF526 ZNF547 ZNF583 ZNF584 ZNF593
ZNF622 ZNF662 ZNF692 ZNF7 ZNF747 ZNF773 ZNF787 ZNHIT1 ZNRD2 ZRSR2 ZSCAN18 ZSWIM8

Down-regulated or lower (1119):
SLC26A2 FAM234A POMK ARHGEF26 SLC2A3 ACBD7 ALG6 HEXB FZD1 GALNT15 PDGFRA TXNDC12 TFRC MMP14 ATP6AP2 PLBD1 FN1 ACTG1 SLC9D1 SERPINE1 PCDHGB5 UBE2V1 LDLRAD3 CD68 MMP12
DIPK2A SLC30A6 ZNF573 SCGB1D1 TNNC1 RAPGEF6 TCF7L2 LNPEP GPR155 TMEM185B HS3ST3B1 CYP20A1 NPTN PXMP2 FUT8 TECR CEP20 GLIPR1 PDGFRB TMED9 CD320 PCDHGC3 NBPF20 MBTPS2 MEGF9
TCTN3 C1QTNF6 SUSD5 MBTPS1 GPM6B CRELD1 PRDX4 NAALADL2 LRP12 HHIP IFNGR1 HYOU1 ABCC1 NECTIN3 BMPR1A ACVR2A VMP1 OSMR CCPG1 GNPAT APMAP HYAL2 NOMO1 STX7 ELMOD2
XYLT1 THY1 VCL KYAT1 PSEN2 GALNT11 PCDHGC5 ATL3 PLP1 SLC37A4 GALNS SLC8A1 FZD4 ZDHHC15 HGSNAT PAQR8 HLA-E IGSF8 SRPX TSPAN7 LRP10 CNNM3 FBN1 ANO10 SLC6A6
SEMA3D DAG1 NOTCH2 SEC11A CHID1 NIPAL3 EOGT CALU CHST3 VANGL1 STIM1 ZNF721 PANX1 ATP11C SLC71A2 IGSF3 ERICH3 ATP1B3 EGFL7 ERAP1 PIGK DNAJB14 LRP1B PCDHGA2 R3HDM1
FGFBP1 ECE1 MFSD8 PARP4 VMA21 FAM180A TNFRSF19 SLC19A3 CAV2 SLC35E3 CSRNP3 POSTN GGCX PRSS23 OS9 P3H3 SPINK6 RNF13 PKLR MFSD1 PIP4K2B LGMN SLC35A5 MANSC1 TMED7
CD47 SLC44A2 SLC9B2 ARSL INSR GNPTAB DNASE2 LPCAT4 FAM13A ATF6 SLC14A1 CLCN5 PPT1 ATP1A4 STAU2 TLE3 BTBD3 TOR1B GPR137C CCDC88A ACP2 PAPPA SSX2IP AGPAT4 HOMER2
DENND2B TSPAN3 SLC38A7 STXBP4 PCSK1 DNAJC14 MARCHF6 TMCO1 SEC63 LYRM7 TMEM107 ZMYM1 NCOA4 SLC37A3 GRAPL RWDD3 SULF1 CPA6 LAMA4 SOAT1 IL10RB CRLF2 WDCP HSD17B11 BBS10
HFE ATP9B BCAP29 HNRNPH2 ATP2B1 ATP13A3 POMT1 GLUL ATP2C1 CNTRL SELENOT CDH11 SDF2 IL1RAP LPCAT1 EDEM3 SLC35F5 ENPP2 TRERF1 PM20D1 IKBKE CRTAP PIGN HCAR2 DNAJC3
PDE3A PNKD CNTNAP1 LRP11 CTSV PDIA4 NIN TRPV6 RHBDD1 ZDHHC6 GOLT1B CGB3 MAGI3 KBTBD6 B3GAT3 SSR2 M6PR IGF2R USP33 DPY19L1 MYORG GLMP NCEH1 RESF1 MFAP3
SNX13 ZNF280C PON2 FAT1 SLC39A6 ATG9A LRRC8E GLCE GLRB GDE1 SUMF2 TMEM67 CA12 ABI3BP GAL3ST4 B2M CYP2U1 WNT5A PUS7L ZNRF3 STT3A HACD2 SLC35B4 ATP8B3 MFSD11
LPGAT1 CLCC1 DNAJC25-GNG10 ERP44 CPQ SLC8B1 MESD FZD6 SPPL2A PTGFRN CDCP1 LTBP3 CD59 ARMH4 ITGB1 NCAM1 TMEM64 TMEM109 PFKM MIA3 HS2ST1 PAMR1 SRPRA CPNE3 WLS
TMEM101 ERP29 HMCN1 SPOCK2 SDC1 CD22 MUL1 SP8 LBR UXS1 PCDHGA11 CCDC126 UHMK1 ZNF431 ITGA1 NDC1 GALNT14 SYPL1 NMUR2 ADAM10 PSEN1 PIGU PDIA5 SAMD8 SUMF1
PTPRJ TMEM39B SHISA5 STIM2 TMEM9B MICA B4GALT5 TAOK3 ARHGEF39 LRRC15 CLCN3 ITGA6 PTPRG PCDHGC4 ST7L PCSK2 UGGT2 CREBL2 UGGT1 ANTXR1 ATP11B ABHD13 RTN3 ALG8 MLEC
SERINC3 NXT2 LPAR1 HSP90B1 G6PC3 CKAP4 WDFY1 PIGG MELTF SIAE SLC71A1 ANGPTL1 SLC5A6 CLN3 MAMDC2 CHSY1 SASH1 SLC39A7 PEX19 SEMA5A PGAP1 OAZ2 SLC49A4 MAN2A1 GANAB
TRAM1L1 TMEM248 SPTLC1 RCAN2 SLCO3A1 MBNL1 SMAD6 PRCP MXRA5 ERGIC1 HEG1 SLC39A14 ABCC4 ANGEL1 ULBP3 SNTB2 EPHA2 APLP2 NXPE2 GNG2 SGPL1 PLA2G15 LIN7C KCTD4 TMBIM1
ADAM9 SSH2 NOX5 CERS6 COL3A1 VCAN LRIG2 CD164 ASAH1 LCLAT1 RRBP1 LMAN2 GOLM1 DPAGT1 HSD17B12 PTDSS1 UTP20 EFCAB14 SH3D19 DNAJC16 CPSF6 ZDHHC9 OTOGL NEO1 LMLN
SLITRK4 SLC35A3 SPRY3 C1GALT1C1 COL6A3 AHNAK LEPROTL1 TOR1A ARSK PTPN3 ADAMTSL3 TMED10 CDS2 SERPING1 TAS2R43 P4HB DHRS7 ZFP30 CD109 FOXB1 CROT ZDHHC17 COL11A1 AGA TNRC6B
SLC41A3 C1GALT1C1L MSMO1 C7orf57 RPN2 SUN1 VSIG10 CMTM6 GPLD1 HEXA NRP1 XPR1 CD82 NOMO2 PIGB RFPL4B MPPE1 S1PR3 TMEM254 ASPH IGFBP3 SGSH EMC3 CTSA ANPEP
SCD5 SLC9A7 ADAM15 SYT12 TSPAN6 CLCN4 GM2A TMPPE ATF6B ADRB2 DPY19L4 ANO6 MAGT1 DMXL2 SURF4 MINPP1 ABHD2 SEMA3C PIGO TENM3 B4GALT4 FXYD5 ZDHHC5 FOXRED2 STING1
SLC38A2 AGPAT1 ARL6IP1 S1PR1 NTF3 ALG12 CSPG4 PTPN14 TNFRSF10D CTSL SMPD1 ITPR2 ELOVL5 JAM3 DOLK TMEM87A ENTPD5 CCDC134 TXNDC15 F2RL2 ERO1A EXD2 PTPRC BSG SLC2A13
RDH11 TM4SF1 TSPAN5 LAMP1 CEMIP2 JAG1 FKBP9 CD63 SCAMP1 FAM20B TMEM144 RHBDF2 NHLRC3 P4HA2 UBE4A MLPH SLC30A8 PRKCSH SLC29A1 SLC5A3 NRXN1 SLC39A9 KTN1 SHROOM2 GLG1
LPCAT3 CD99 ANGPT1 ALG1 L3MBTL3 SLC43A3 DDR2 THBS2 SPESP1 FZD5 HCAR3 TOR1AIP1 MAN2B1 SLC39A1 TLR1 SNX25 RECK ISLR GLB1L2 CD9 PTPRS ERG28 KIRREL1 ZMPSTE24 ERC2
SLC38A1 TMTC4 SEL1L FAF2 FRRS1 FKBP14 LAMB3 SLC39A10 CYB561A3 B3GALNT1 TMEM267 TTC17 PIGF IGSF10 HAPLN1 HPSE ABCA1 EMP2 CPOX PIGV STS SARAF NUCB1 PXMP4 SYNJ2BP
DCBLD2 TOR1AIP2 PIK3R4 DUSP19 AEBP1 ATP6AP1 SUCLG2 TMEM154 PPIC ANTXR2 CACHD1 CAVIN2 MARVELD2 DNAJC10 GOLIM4 PCDHA7 GALNT5 LDLR TM2D1 SMPDL3A TMEM168 TEX261 TMEM192 TM9SF3 CALR
FAM3C TMEM43 PHTF2 PACC1 CANX CLDND1 BCAP31 COLGALT1 LAPTM4B GPX8 ESYT2 FAM171B OSTM1 TMTC3 CRISPLD2 ARL6IP5 QSOX1 SEMA4B CTSB APH1B TMEM131L TGFB2 ABRAXAS1 PTGER4 SCAMP3
DAGLB JRK LPAR4 CNPY4 ANGPTL5 CD276 MGAT5 MED14 TMEM117 TACC1 TMEM181 HCAR1 LMBRD2 CTSO GRN ASB15 NEGR1 INHBA ERGIC3 POC1B-GALNT4 ATRN GLMN GABRB1 SEMA4F NUCKS1
PROS1 RAET1G ITGAV SLC7A8 GPC6 POFUT1 DSG2 DHFR2 HACD3 IL21R CERS2 TYW1 AWAT2 COL4A1 AKAP1 FUCA2 ENDOD1 TXNDC5 MTDH MCFD2 DNAJB11 SLC36A1 C1D STT3B LRRC8B
LAMC2 PCDHGA5 HDAC1 ADGRE5 TMEM44 LMAN1 PCDHB4 SEMA3F PDIA6 ATP2B4 CCDC80 PRKD2 TM2D2 NSF BNC2 HM13 SCAMP2 TCAF1 CRACDL SCPEP1 EPHA4 CD151 RNF26 COL5A1 TAPBP
PIGT TMEM68 CHST1 APLP1 MUC17 PLOD2 KIAA2013 IL31RA C1S GPAA1 TEX264 ADGRG2 ENTPD4 STOM NLGN4Y KPNA6 ETNK1 DIPK1A ALCAM PLOD3 LAMP2 SLC39A11 FGD3 CNIH1 SUN2
SLC35B2 SLC12A6 FAABTP PCOLCE2 SSR1 SCARB2 MRC2 LRPAP1 LEMD3 PCDHGB7 TMED2 PGAP4 EGFR SDC4 CHST4 LOXL2 ZNF347 B4GAT1 ATP11A NID1 LAMB1 SEC62 PDE7A CACNG2 STOML1
CCDC47 MAP3K20 VLDLR SNX14 TMEM131 LEPROT DHX34 TIMP2 CASD1 TMEM50B PCDHB2 B3GLCT CDH13 ADAM21 AGPAT5 LMAN2L BTN2A1 GCNT1 GHR SCN1B BRI3BP MRTFB TM2D3 ADCY6 NCSTN
SLC12A2 ECM1 CNPY3 MMP1 TGFB3 ZFP62 ACSL3 ABHD6 MEGF8 TMEM106B NAPEPLD SLC38A9 TGOLN2 DEGS1 GPR39 TRAM2 CRIM1 EEA1 PLBD2 SLC23A1 GPER1 SLC25A30 SGCB LARS2 CD46
ERMP1 TMBIM6 NXPE4 CD99L2 SC5D TM9SF2 ORMDL3 B4GALT6 CGB7 ENPP4 CD302 HMGCR IFNAR1 OCIAD1 PRNP ZNF512 SNX27 ELOVL1 TMEM123 PTPRK SLTM GBA1 GPR107 ATF7IP PDE4B
INSC CDC50A SLX4IP HSPA13 MATN2 TMEM184C AGL ATP9A MDFIC CHSY3 CC2D2A MANEA PIAS1 ZNF611 SPOCK1 ACD NOTCH2NLC ITGA3 ADAMTS1 JKAMP TMEM63B ATP2A2 CLN5 DCUN1D1 SLC13A2
BACE1 ZNF66 PYDC5 TMEM63A PPIB UBAC2 NDFIP2 ALG10B ERLIN1 APP LAPTM4A SUOX RETSAT TGFBI GOLM2 MRPL30 RBFOX2 FCHSD2 PCYOX1 COL13A1 XKR5 PKN2 NUCB2 RFT1 CYP51A1
SLC35F2 THSD7B TRAM1 TAF9B VAMP1 ANKRD50 DDOST TAS2R45 ATP6V1A ZDHHC20 LMBRD1 CD55 SEMA3A TEX2 TWSG1 POLH SLC60A2 SFTPA2 NRP2 CYB5D1 PCDH18 ZMYM3 DPYSL2 ADAM12 HOOK3
IL13RA1 NAV2 CACNA1A BMPR2 PRKAR1A ANKRD44 PROC SIL1 RCN3 FLVCR2 VDAC2 NAGA C6orf89 DRAM2 EMP1 FASN COL6A1 TTC21B CHST14 PIGS CA2 IL6ST TMX4 ULBP2 RAB3D
TMEM209 MAN1B1 EMC7 GNS PDIA3 ATP6V0A1 HAS2 USF3 SLC35D1 ESYT1 FITM2 LMNB2 SEC61A2 ABHD16A NUTM1 PCSK7 MIGA1 PUS7 SLC61A1 STEAP3 EDIL3 PRRG1 FSTL1 PTN PRKAA1
ADGRG1 PCDHGA6 TM9SF4 RAC2 PCDHGB6 ADAM17 TMX1 CLSTN1 COL18A1 TSPAN4 SDC3 TPBG TMEM33 CTNS ALG3 TMEM35B SOCS5 PCDHGB2 TMX3 TXNDC16 MYADM RNF145 PIGM PCDHGA12 SELENON
TNFRSF11B CD44 RAET1E GJA1 TMEM245 TM9SF1 SLC9A9 PKHD1 ITGA5 PCDHGA10 LTBP1 NT5E CCN3 SERINC1 LRP6 ALG9 P4HA1 SPTLC2 XK GUSB CAV1 SFT2D2 SLC35A1 SUCO ARHGDIB
CYP4V2 SLC16A1 BPNT2 SPARC POMGNT1 SHMT1 PLS3 CCDC89 CR1 TMEM87B MMGT1 NALCN SERPINB5 CEPT1 CS SLC17A5 MANBA EXT2 FBXL4 GALNT2 SLC44A1 SH3TC2 BLTP1 TMEM59 SLC47A1
KIDINS220 ARSJ TMED4 XIRP2 EMC1 SLC4A8 PLOD1 LANCL1 TMPRSS11A PCDHGB4 RAB7B TMEM38B TMEM94 GLT8D1 TMED5 ABTB3 GLB1 TSPAN14 FAM234B TMEM161B REEP5 SLC30A7 AGO1 RPS10-NUDT3 ACER3
CLDN12 CBR4 CTNND1 SLC26A4 ITFG1 GLE1 MALL TMX2 PTK7 GULP1 LAMC1 GINM1 ATAD1 MAN2B2 ZDHHC13 POGLUT1 YY2 FKTN LRRC66 PCOLCE ATP6V1C2 LNPK POGLUT2 B3GALT2 POGLUT3
ALG11 ZBTB38 SLC19A1 TET1 FLRT2 ERLEC1 ENTPD6 NPC1 AXIN2 C5orf15 CUBN LRRTM2 PCYOX1L GGH EXTL2 LMTK2 EXTL3 ATP7A RPN1
